Organism: Homo sapiens
Source: Enrichr library HDSigDB Human 2021
Set type: gene signatures collected for Huntington's disease research
Resource: https://www.hdinhd.org/

Genes (34):
- AQP1 (aquaporin 1 (Colton blood group))
- AQP4 (aquaporin 4)
- BBOX1 (gamma-butyrobetaine hydroxylase 1)
- BHLHE40 (basic helix-loop-helix family member e40)
- CD44 (CD44 molecule (IN blood group))
- DDIT4 (DNA damage inducible transcript 4)
- ERBIN (erbb2 interacting protein)
- ETNPPL (ethanolamine-phosphate phospho-lyase)
- GFAP (glial fibrillary acidic protein)
- GJA1 (gap junction protein alpha 1)
- GLUL (glutamate-ammonia ligase)
- GRAMD2B (GRAM domain containing 2B)
- H2AC4 (H2A clustered histone 4)
- H2AC8 (H2A clustered histone 8)
- HSPB8 (heat shock protein family B (small) member 8)
- ID4 (inhibitor of DNA binding 4)
- IFITM2 (interferon induced transmembrane protein 2)
- IFITM3 (interferon induced transmembrane protein 3)
- ITPKB (inositol-trisphosphate 3-kinase B)
- MT1X (metallothionein 1X)
- MT2A (metallothionein 2A)
- NFKBIA (NFKB inhibitor alpha)
- NT5DC2 (5'-nucleotidase domain containing 2)
- NTRK2 (neurotrophic receptor tyrosine kinase 2)
- RHOBTB3 (Rho related BTB domain containing 3)
- RYR3 (ryanodine receptor 3)
- SEMA3G (semaphorin 3G)
- SLC5A3 (solute carrier family 5 member 3)
- SLCO4A1 (solute carrier organic anion transporter family member 4A1)
- SOX9 (SRY-box transcription factor 9)
- SRSF5 (serine and arginine rich splicing factor 5)
- TJP2 (tight junction protein 2)
- TMEM47 (transmembrane protein 47)
- ZBTB16 (zinc finger and BTB domain containing 16)

Set: Genes Up-Regulated In HD Grade 2 Markers In Human Cerebellum (HG-U133A) GSE3790
Study: GSE3790
